# C2CD3

Organism: Homo sapiens
Source: CM4AI KOLF21J CRISPRi Gene Perturbation Atlas, Harmonizome

Up-regulated genes (314):
ADRA2A, AJM1, AKNAD1, ALKAL2, AMDHD1, ANGEL1, ANKRD22, ANKRD63, AOC3, APBB1IP, APOC2, APOL6, ARHGAP12, ARHGAP28, ARHGAP44, ARHGEF28, ARID2, ARL14EPL, ARPP21, ARSI, ASCL1, ATAD3C, ATP5PB, ATP6V0D2, AWAT1,
B3GALT5, B3GNT3, B3GNT8, BBS7, BLVRB, BNIP3L, BOK, C10orf105, C2orf72, C4orf50, C6orf58, CALHM2, CASTOR1, CAV2, CCDC83, CCDC86, CCR2, CD160, CD274, CD300E, CD52, CD6, CD8B, CDH10, CDH6,
CHTF8, CISH, CLDN22, CLEC4C, CMPK2, COL9A2, COLEC12, COMMD7, CPSF4L, CREBZF, CRISPLD2, CRYGS, CST1, CTRB1, CXCL14, CXCR5, CYP24A1, CYP27B1, DAPL1, DCTN2, DLGAP1, DNAH8, DNAI7, DPEP2, DSG1,
EBI3, EHD3, EIF2B1, ELAPOR2, ELMO1, EMP1, EPCAM, EPPIN, ERAS, ERC2, EVPL, EXOC3L1, F5, FAIM2, FAM107A, FAM131C, FAM161B, FBN3, FBXO31, FGF10, FLT4, FOXE3, FRMPD1, GABRR3, GCKR,
GCSAM, GLUD2, GOLGA6D, GOLGA8K, GOLGA8N, GOLGA8T, GPR146, GRB14, GRIA2, GSTT2, GTF2H5, HAP1, HBA1, HERPUD2, HES2, HIGD1C, HMCN1, HPGDS, HPSE, HRG, HSPB9, ID3, IFITM2, IGF1, IGIP,
IHH, IKBKB, IKBKE, IL18R1, IL1A, IL6, INF2, IRF8, IRX1, ITGAL, ITGAX, ITGB2, KCTD7, KLHL41, KLK15, KNCN, LEKR1, LENG9, LHX2, LINGO2, LMNTD1, LRRC15, LRRC47, LSM5, LTF,
LY6S, LYG1, LYST, MAEL, MAP3K7CL, MCC, MEF2C, MEF2D, MEIS1, MEIS3, MID2, MKI67, MOGAT3, MORC1, MR1, MS4A3, MTMR6, MYO1G, MYRF, NACA, NDUFB4, NECTIN4, NFAM1, NKTR, NOPCHAP1,
NOS2, NOTCH2NLB, NPIPB6, NPIPB7, NPM2, NR4A2, NT5C1B, NTSR2, NUDT18, OCA2, ODAD1, OLFM4, OLIG1, OR10A6, OR52I2, OR6B1, P2RX2, P2RX3, PAGE4, PCCA, PCDH8, PCDHAC2, PCDHB10, PCDHGB5, PDE1C,
PDE5A, PDZD2, PF4V1, PFN4, PLEKHH3, PLET1, PLGLB1, PNMA8B, POFUT2, POLR1F, POLR2H, POTEE, POU2F1, PPIL6, PPP1CC, PRELP, PRH2, PROC, PROZ, PRXL2C, PTGDS, PTP4A1, PURG, PXMP2, RAG1,
RAP1GAP2, RASL10A, RBP4, RELN, REXO1, RIIAD1, RLIM, RND3, RNF224, RPL17, RPL39L, RPL7, RPRD1B, RSRC2, RTL9, RTN4RL1, SCFD2, SCGB1A1, SCNN1D, SCX, SEMA3G, SEMG1, SERPINE2, SH2D1B, SHISA2,
SIL1, SIM2, SIX6, SLC16A11, SLC22A25, SLC22A9, SLC36A1, SLC39A12, SLC52A1, SLC6A1, SMARCD1, SPAG6, SPC25, SPDEF, SPINT3, SRP9, SRSF3, SSTR3, STK17B, SUSD2, SYCE3, SYNPO, TAFA3, TAOK3, TARM1,
TEX19, TIAM2, TIPE2, TLE1, TM4SF1, TMC2, TMEM132D, TMEM151A, TMEM204, TMEM225B, TMEM255A, TMPRSS9, TNFSF13, TNFSF18, TPPP2, TRIM22, TRIM77, TRMT112, TRPM2, TTLL1, UBXN10, UPK1A, USH1G, VEGFD, VIT,
VTCN1, VWC2L, XPO7, YY2, ZBTB7A, ZCCHC12, ZNF221, ZNF436, ZNF479, ZNF513, ZNF593OS, ZNF609, ZSCAN29, ZSCAN4
